Set: Fluvoxamine_NCI-H1573
Species: Homo sapiens
Database: Harmonizome dataset Tahoe Therapeutics Tahoe 100M Perturbation Atlas
Description: Fluvoxamine perturbation in NCI-H1573 cell line (Tahoe Therapeutics)
Set type: drug perturbation
Association: gene-drug perturbation associations by differential expression of gene following drug perturbation
Measurement: gene expression by RNA-seq

Increased expression (100):
EGFR, NDRG1, CYP24A1, FAM13A, NGLY1, FHIP1A, TBC1D22A, PLEC, CEMIP, CES1, CAMTA1, GNPDA1, ARRDC3, GRB10, SOD2, SHANK2, AGO2, TMEM165, RUNX1, MYH9, KCNMA1, SMAD3, YEATS2, ATP11A, MCL1,
SAMD4A, OGT, ATP13A3, SLCO4A1, HELZ, BRWD3, HOOK2, SMTN, SLC6A6, ANO6, GBE1, DDX17, MGAT5, C1D, PITPNC1, PTPN12, PTPRJ, RPL3, MKI67, UBE2O, KMT2D, MYO1B, ZNF292, SEMA4B, PPP2R2C,
MLKL, TSC22D2, SLC5A3, PRELID2, FNIP1, OGA, DTNA, ROBO1, FRY, SMG1, BACE2, MIDEAS, HIVEP2, SRRM2, RNF149, CYLD, PDE8A, RLIM, TENT5A, TNIP1, RASA2, SHB, VOPP1, SREBF2, PPP1R15B,
METTL15, TMEM39A, FBXL5, KANSL1, NBAS, KDM7A, CABIN1, HERC3, PYGL, PFKP, BIRC2, PFKFB4, WDR26, SLC35F5, ATG16L1, ATXN1, PHC3, STT3A, ESCO1, RAD51B, CCNG2, ZBTB25, PDK3, SEC24D, CELSR1

Decreased expression (100):
GAPDH, TXNRD1, ASPH, TMSB10, HSP90B1, CAV1, CEACAM6, PTMA, FTL, HSPA5, TPT1, S100A10, ENO1, ERO1A, CXCL8, ACTG1, ANXA2, LMO7, UBC, CEACAM5, PKM, LDHA, MYOF, HSP90AA1, AKR1C1,
CD55, SLC7A11, RPLP1, MT2A, RPS3, RPS27A, KRT18, SEC61G, RPS25, PTPRM, SLC38A1, SEMA3C, PABPC1, CST3, RPL35A, RPS24, KRT7, ATP1B1, RPS6, MYL12A, TES, B2M, RPS8, EIF1, BZW1,
CCND1, CANX, PDIA3, RPLP0, EGR1, HERC4, RPL34, RPL31, CPE, RPL37A, PDLIM5, PHLDB2, IGFBP5, SCEL, FTH1, RAB10, SLC38A2, DSPP, AHNAK, RPS12, GRAMD1B, LPP, ARIH1, LOC112694756, AREG,
YWHAZ, CALM1, IFI6, HSP90AB1, SP100, RPL12, STC1, IER3, YWHAB, RPL19, PATJ, TPM4, INTS6, TOP1, S100A6, CUX1, ZSWIM6, HLA-B, S100A11, VCL, KRT8, FBXO11, BIRC3, PDE4D, NFE2L2
